# KLF5 KO MOUSE GSE43806 CREEDSID GENE 1427

Organism: Mus musculus
Source: Enrichr library TF Perturbations Followed by Expression
Set type: genes differentially expressed after knockdown, knockout, mutation or overexpression of the named gene
Resource: http://www.ncbi.nlm.nih.gov/geo/

Up-regulated or higher (306):
Zbtb8os, Txndc17, Rbm15, Slc31a1, Pnp, Trmt5, Btf3l4, Il1r1, Rab44, Ncoa6, Psmc3ip, Snord38a, Ccr2, Hibch, Mrps17, Arl6ip5, Snrpf, Zfand1, Gk5, Tnfsf9, Bod1, Mix23, Cpd, Dyrk3, Eif2b1,
Hmces, Rab31, Nupr1, Plscr2, Akap10, Rcor3, Slc35a5, Nipsnap3b, Snora61, Slc35f2, Ndufb2, Gdap2, Clu, Simc1, Mettl25, Isg20l2, Dennd4a, Xist, Mphosph6, Rny3, Prkch, Mvb12b, Prps2, Adgrg2, Mir32,
Ly6g5b, Gstm1, Arf4, Cxcr2, Nhlrc3, Snora44, Snord49b, Zdhhc18, Pdrg1, Ubxn7, Mmrn1, Mir99a, Atg4a, Trpc6, Gid8, Cul2, Stard7, Nars2, Clca2, Taf9b, Actr6, Etaa1, Robo3, Nup43, Prkca,
Hdc, S100a9, Jam2, Kcnj14, Tek, Cavin2, Snord73b, GPR89B, Fbxo22, Pithd1, Layn, Slc16a4, Utp14a, Edrf1, Mapda, Armcx3, Atf3, Sgk3, Ccrl2, Hmgxb4, Polr1c, Clnk, E2f5, Mrps26, Bmpr1a,
Abhd4, Atp8b4, Dnajc18, Lrrc40, Smpdl3a, Cgrrf1, Omd, Clec4d, Polr3c, Ipo8, Rchy1, Brms1l, Snord33, Tnfrsf12a, Mtmr9, Klhl4, Ing5, Arfip1, Pms1, Sp140, Rtca, Cst7, SNORA3A, Btg2, Pdlim5,
Snord118, Snord96a, H2ac6, Rbm34, Casp7, MT2A, Xiap, Snord73a, Eif2b3, Ankrd12, Fkbp2, Taf10, Ccnb1ip1, Uba5, Dync1li1, Pgap4, Myl10, Nob1, Ruvbl1, Sele, Rpl13a, Efcab7, Snora20, Nampt, C1galt1,
Gnpnat1, Anapc16, Micu2, Psmd10, Cep78, Dusp1, Rasgef1b, Haspin, Polr2k, Smim19, Ctnnal1, P2ry14, Sult1a1, Ercc6l, Gspt2, Rexo2, Nt5dc2, Msantd4, Rab11fip2, Ccdc25, Snupn, Gstp1, Atosa, Tspan5, Pvt1,
Mnd1, Hars1, Mrpl36, Tmem43, Surf4, Mrps31, Rbks, Cytip, Ms4a3, Sptlc1, Scarna8, Xrcc2, Selp, Rragb, Ggct, Bscl2, Phospho2, Tubgcp4, Snora41, Vti1a, Xpa, Pcnx4, Hp, Ap4m1, Stx8,
Srfbp1, Cxcl2, Rnf170, Abhd17b, Zfp318, MIR103A2, S100a8, Timp2, Emd, Map9, Psmg2, Nckap1, Hnmt, Zfand4, Ccdc125, Pla2g4a, P2ry13, Vldlr, Rhoj, Atp6v0d1, Fcer1a, Skil, Plaat3, Kmt2e, Phf12,
Mettl18, Gna15, Kifap3, Rilpl2, Lbp, Ctsg, F13a1, Rab24, Aldh1a1, Prdx4, Mir542, Abcd2, Aspa, Dnajc25, Rbfa, Ammecr1, Tlk1, Nutf2, Plk3, Soat1, Tada2b, SNORA2C, Asns, Bst2, Mr1,
Mns1, Prkx, Kcnj13, Polr3g, Snord14d, Fosb, Ppbp, Gmpr, Samd12, B4galt6, Tnfaip3, Ccdc122, Exoc3, Mboat1, Ptger3, Spp1, Nom1, Cnih1, Plcb4, Hspa1b, Anxa3, Commd6, Snord61, Mtrf1, Srpra,
Ammecr1l, Agpat5, Cd68, Clca1, Taf1a, Hdac3, Psmg4, Psme2, Mir302c, Kif1c, Tirap, Stom, Phka1, Chchd1, Gfer, Dpy30, Gda, Chchd3, Arl15, Ifi44l, Spred2, Atp6v1e1, Hscb, Zfp57, Gsap,
Aplp2, Trim37, Adgrg7, Dnajb11, Galnt7, Aldh6a1

Down-regulated or lower (161):
Alg14, Akip1, Stat2, Rala, Cd79b, Asf1b, Iah1, Znhit6, Hacd3, Fam221a, Snapc5, Sycp1, Stard3nl, Il7r, Bfsp2, Lig4, Elac1, Mrpl14, Ptgr1, Snord68, Mir107, Btbd7, Prmt2, Mmaa, Tada1,
Snora5c, Tram2, Hoxa9, Usp22, Rag1, Tmem223, Bcl7a, Ddx3y, Naxd, Arl6ip6, Mir30e, S100a10, Smn1, Snora65, MCTS2P, Atp13a3, Tapbp, Vpreb1a, Lage3, Ccni, Fundc1, Ccne2, Parp11, Cd86, Trmt10a,
H2ac4, Rnase6, Tmx1, Mir186, Tmem255a, Hivep2, Ebf1, Rgl1, Snora30, Snora28, Mgst2, Thap2, Uty, Bet1l, Ndfip1, Gch1, Mir29c, Sema3e, Ndufaf5, Triap1, Rpia, Nucleolin, Snord1b, Timm50, Spc25,
Cd19, Slc25a37, Lef1, Timcc, Spart, Mir218-1, Spa17, Pop4, Snora16a, Kdm5d, NR1I4, Mthfd2l, Slc9a9, Tmem9b, Rag2, Otud1, Arf3, Tnip3, Gnrh1, Pimreg, Tceal5, Gins3, Srl, Gdpd3, Timm13,
Cecr2, Irgm1, Eme1, Fzd3, Pax5, Pfn2, Zmat1, Idi1, Atp1b1, Rida, Prkcb, Spdl1, Snord35b, Slc2a10, Ei24, Dnah8, Spaca1, Chac2, Sdc1, Akap12, Prdm11, Klk1, Naaladl2, Il2rg, Nedd9,
Igll1, Blnk, Idh2, Ltb, Fcho1, Fam199x, Mex3c, Vpreb3, Zbtb33, Wdr83os, Rab5b, Ifi35, Slc15a2, Slit2, Zdhhc2, Bud13, Mettl4, S100b, Slc25a13, Nkg7, Tomm22, Dcun1d4, Plbd1, Snora69, Snord58b,
Vta1, Nr1i3, Xaf1, Gimap6, Kynu, Slamf6, Cd79a, Hlf, Tspan6, Spata13, Bank1

Study: GSE43806
